KCNJ11 knockdown 96h HCC515
Homo sapiens, Enrichr library L1000 Kinase and GPCR Perturbations

Set type: genes differentially expressed after knockdown, knockout, mutation or overexpression of the named gene
Resource: https://clue.io/

Up-regulated or higher (300):
HADH, FGF14, POU3F4, NOP14-AS1, OSM, HYAL4, IGBP1, KIAA0232, NXF3, MAP7D1, CACNA1E, DEF8, HERC2P3, BPESC1, TFCP2L1, ZNF500, FBXL18, SGCE, MAGEA8, KERA, BEAN1, PEX10, TIMM10B, HES2, SPATA31F2P,
DSTYK, RFC5, SSTR1, KLF6, CTAGE1, RFC1, CFAP46, AKT2, MAPK4, HMG20A, MYBBP1A, ZNF234, GLO1, H1-10, LOC644450, OR11A1, C22orf31, OR3A2, CHRNA10, TIMM17A, NEBL, DPP6, GRIK5, PTPN21, CEP63,
ALPL, MLL4, AURKC, MYH15, STRAP, DAPK3, APAF1, TLX2, DAXX, CCNG2, TRPC5, MRNIP, STAMBPL1, SPATA6, TUBBP5, LINC02249, MRTFA, RALGDS, KCNAB3, BCL2, KIF15, LTBP1, MAU2, CDKL3, KRT8P12,
TRMU, BCL3, POU1F1, TUBGCP5, LOC100134713, MAL, MRPS11, IK, PLLP, IDI2-AS1, KCNH1, PCBP1, B9D1, ADARB2, RESF1, INPP5J, WT1, PRDM16, HDAC6, OR7A10, TBX4, ADRA1A, GMEB1, NKX2-5, CPEB3,
ACSF2, ADIPOR2, PVT1, SNRNP70, GAPDHS, PTPN13, RIMS3, RAVER2, BIRC5, GRM8, SNTG2, CDH18, GSE1, LOC1720, SPARCL1, QTRT1, UTP14A, NDC80, CSPG5, ABCC9, MORC1, TTTY15, TIMP2, PDCD5, IKZF1,
OR2J2, MICALL1, CHAF1A, FBXO21, SLIT1, NUP160, GSTCD, HMBOX1, RCHY1, TNN, RXFP3, FBXO40, CSNK1D, SCNN1D, PRPS1L1, TAGLN3, COBL, H2BC15, UNC5C, HAUS5, DDX4, AP1AR, ETAA1, LIG3, SLC25A14,
TMEM259, RPS2, ANAPC10, FRMPD1, FBXO4, CLBA1, KIF24, FAM182B, HELLS, TAB1, TRBC1, SAA3P, ZNF165, PLOD3, ID2, PPP2R1A, MED28, PURG, MAP2K5, SYCE1L, MRTO4, UBE2I, KCNJ3, CUTC, LTA4H,
PVRIG, CANT1, FAM193A, ZNF780B, TTLL5, RAB6B, ATXN7L1, AZGP1P1, DHRS7B, SKIC8, SMIM14, CERK, ACKR1, LINC00837, STAT1, KATNB1, AGBL3, RAPGEFL1, APOOL, KRT19P2, ELP6, VIPR2, EPHA7, LDHAL6B, LPL,
GOLGB1, SDHAF3, INTS1, SLC25A31, AP4E1, SCIN, THOC5, MCM3AP-AS1, FAM66D, KCNA1, BBS7, OR3A3, HSPB1, SZT2, C5, ZC3H7A, EPN2, CEP57, LRRC3, SNRPA, GOLGA2P5, KIAA0408, OGN, FBXL8, C9ORF38,
DROSHA, PCSK6, MIOS, MCF2L2, FLAD1, PNMA2, SLC16A5, MSH4, DHX15, GPR85, SIGLEC5, ZYX, TMEM248, TACC2, FAM13C, ADAP2, CREBZF, MAPKAPK2, ZNF174, ZFPL1, SAMD9, LOC100130741, BRD8, DLX2, H4C7,
ZNF471, USP16, SDK2, ABCD2, DNAAF1, PSMD9, P2RX2, CEP152, EPB41L4A, DKFZP547G183, MAP1LC3C, CTC1, IMMT, KIDINS220, GNRH1, MS4A5, DCC, PIK3C2B, GCNT2, PDE6C, NR2F6, BCL2L1, MGC4859, PKD2L2, RAB11FIP3,
SPART, PNRC1, PCDHGA11, KCNJ2, EYA1, DYNC2H1, POLR2E, ZNF674, FAS, GSTT1, TBL3, USP27X, RAB9BP1, FLJ21369, SLC10A3, EMC9, USP22, IKBKB, FYCO1, PREPL, SLC43A3, POLM, CAB39, HCRTR1, ATG12

Down-regulated or lower (300):
ABT1, ACAP2, ACE, ACTR5, ADAM12, ADAMTSL2, ADGRE3, ADGRF1, ANXA2, AP1S2, ARHGAP22, ASB8, ASF1A, ATP6V0E1, B3GALT2, B3GNT4, BEGAIN, BMP6, BRS3, BTRC, C10orf88, C6orf15, CAAP1, CACNA1I, CASP4,
CCDC25, CCDC69, CCDC70, CCL22, CD160, CD44, CDC37L1, CDKN2D, CEACAM21, CEACAM3, CENPB, CES1P1, CETN1, CLEC1B, CLEC2D, CNOT8, COL1A1, COL3A1, COLQ, COX5B, CPN1, CPN2, CREM, CTDSPL, CTPS2,
CYFIP1, CYP2C19, CYP3A43, DDR2, DDX31, DERL2, DGUOK, DIAPH1, DKKL1, DLGAP2, DNAAF2, DNAJC22, DPP3, DRD4, DUSP10, DUSP9, DUX1, EEF1AKMT2, ELK4, ENOPH1, EPO, ERCC5, EVPL, EYA2, FAM131A,
FANCE, FBXO38, FGF16, FGF7, FIP1L1, FKBP4, FOXI1, FOXN1, FUBP3, FUT3, FUT5, FXN, GAS8-AS1, GBP1, GCGR, GDF11, GDF15, GHRH, GJB1, GJB4, GLA, GLUD1, GMCL1, GNL3L, GOLGA8G,
GPR3, GPR75, GPT, GTF2E2, GTPBP3, GYG2, GZMH, H2AC17, H3C1, H3C2, H3C3, H3C7, H4C2, H4C4, HERC2, HIF1AN, HLA-A, HLA-C, HNRNPUL2, HOXA3, HPCA, IER3, IFNA10, IFNA17, IGHG1,
IL3, INS, INTS8, INVS, IQSEC2, IRF2, ITGA2, JPH2, KCNG2, KCNH6, KCNJ14, KCNK7, KIAA1654, KIR2DL5A, KLHL20, KLRC4, KLRD1, KRT3, KRT32, KRTAP5-9, KSR1, KXD1, LIM2, LIMK1, LINC00328,
LINC01711, LINC03124, LOC100287483, LOC100499177, LOC145678, LOC399904, LRRC20, LRRC8E, MACF1, MAG, MAP6D1, MAPK8, MATN4, MBD3, MCUR1, MFAP3L, MLXIPL, MMP27, MRPL22, MRPS28, MTO1, N4BP2L2-IT2, NAA16, NAGLU, NCBP3,
NDFIP1, NDUFB4, NDUFS4, NDUFV2, NEURL1, NKX2-8, NOP14, NOS1AP, NPAP1, NTSR1, OCA2, OGFOD2, OGG1, OPRL1, OR12D2, OR7C2, OVOL2, OXT, PACC1, PACS1, PARG, PARVB, PBX2, PCDHB3, PCDHGA9,
PCMT1, PCTP, PDE6B, PEA15, PHF2, PHF3, PIGC, PIGT, PIK3C3, PIK3R3, PLA2G1B, PLXNB1, PML, PNPLA6, POLB, POU2F2, PPP4R3B, PRELID3A, PRKRA, PRR11, PRSS1, PRUNE1, PSMD2, PTGER1, PTPRH,
RAB3GAP1, RAB5IF, RADX, RAP1A, RGSL1, RHBG, RIPPLY3, RND1, RNH1, RPL9, RPS10, RPS4X, SCG2, SCLY, SEMA4A, SEMA6D, SERPINI2, SFRP4, SIK3, SIRT6, SLC18A2, SLC25A42, SLC26A1, SLC30A3, SLC38A12,
SLC39A9, SLC49A3, SLC9A7, SMC5, SMPD1, SNIP1, SPRY4, SRC, ST20, STAG1, STAT5B, STK11, SUPT6H, TAF5, TAP2, TBC1D22B, TBCE, TBX2, TCL6, TCTN2, TDP2, TIMM10, TM2D3, TMBIM4, TNFSF11,
TNK2, TOLLIP, TPGS2, TPST2, TPTE, TRIM48, TRPA1, TRPC7, TRPM6, TUBB1, TUSC2, UXS1, VAV3, WDR55, ZFP37, ZHX3, ZNF117, ZNF132, ZNF195, ZNF322P1, ZNF358, ZNF639, ZNF675, ZNF783, ZZEF1
